Gene list: NN-Dimethylformamide-1400 mg/kg in Saline-Rat-Kidney-3d
Species: Rattus norvegicus
Database: Enrichr library DrugMatrix
Set type: genes differentially expressed in rat or human cells and tissues after a compound
Resource: https://ntp.niehs.nih.gov/drugmatrix/

Up-regulated or higher (276):
Cltrn, Katnbl1, Itm2c, Apoe, Ndufv2, Tacr1, Ephx2, Tmem14c, Nat8f3, Ei24, Slc3a1, Ldha, Rpl6, Rarres2, Decr1, C1qc, Chdh, Tmed9, Alpk3, Cops9, Leng9, Kmt2b, Trap1, Hoga1, Pecr,
Hnmt, Amfr, F5, Fgf9, Rps3a, Auh, Mgat4b, Il33, Pth2r, Vps51, Fam76a, Esd, Galnt11, Asxl1, Wfdc2, Capn15, Ctbp1, Psmb3, Chpt1, Rpl29, Dusp11, Cfl1, Ppp1cb, Serpini2, Lypla1,
Psmd11, Ibsp, Spp1, Tpt1, Ndufb7, Smad5, Enpep, Papss1, Acaa2, Gstm1, Gsta3, Psma6, Atp6v1f, Prdx1, Ndufs6, C1qb, Sostdc1, Dusp2, Farsb, Mgat3, Mcrip2, Sert1, Psma4, Ncbp1, Lyz2, Cdkn1c,
Tagln, Usp2, Ypel3, Klhl22, Rnf7, Scn1b, Serp1, Bri3, Sars1, Pnrc2, Hspa8, Map2k5, Lrp2, Rims2, Rrp7a, Ppp1r1a, Baat, Pts, Ccl6, Spon2, Prodh2, Ybx1, Nedd8, Slc37a4, Tmem150a,
Hadh, Psmd3, Ptpn7, Rida, Tmem223, Crym, S100b, Cryab, Nlgn2, Akap4, Rpl35a, Pkd2, Gripap1, Bola1, Dao, Tmem205, Tmed10, Nherf1, Csde1, Ppp1cc, Asic3, Rheb, Mpnd, Psmb4, Tarbp2,
Popdc2, Acta2, Emc10, Shmt2, Gpx3, Psma2, Rai14, Zfp746, Pklr, Kansl2, Kcna2, Elovl1, Slc6a12, Ddi2, Ghdc, Mrps5, Dnaja2, Mrpl17, Scn4a, Luc7l2, Tmem256, Acsm2, Sod1, Aldh6a1, Slc13a2,
Cubn, Rrp1, Gsta2, Dcxr, Ahcy, Amacr, Pck1, Ctss, Pitpnm1, Arl2bp, Src, Tgoln2, Fmo3, Bcas2, Stard10, Myh9, Fmnl1, Flna, Utp3, Kat2b, Abtb2, Rps17, Eif3h, Spcs3, Pole4,
Samm50, Ccng1, Pabir1, Banf1, Sar1b, Stt3b, Slc17a5, Rnf128, Atp5pb, Macroh2a1, Aspg, Camk2n1, Slc7a12, Tnf, Acox1, Vdr, Dapk1, Clta, Anapc5, Hao2, Cdo1, Son, Uqcc2, Ces1c, Etnk1,
RGD1564906, Ehhadh, G0s2, Idh3g, C5h1orf210, Mpst, Atp5f1a, Faap24, C1qa, Tmed4, Eci3, Ndfip1, Abhd8, Glod5, Cyp1a1, Qki, Gprc5c, Mpc1, Timm13, Cdc42, Cope, Tmed2, Foxn3, Hexa, Inpp5b,
Ephx1, Sub1, Acy1, Slpi, Dynll1, Ran, Ppp4r3a, Bkgd, Srsf5, Rpl39, Psmd6, Cisd3, Imp3, Erp29, Nptxr, Ndufs7, Vps29, Pld2, Rps10, Pdcd6ip, Gldc, Ptprj, Lage3, Glul, Anapc2,
LOC685548, Ostf1, Vps25, Nfe2l2, Rps20, Xylb, Mtarc2, Nap1l4, Cyp2e1, Lamtor2, Gclm, Trappc6a, Rraga, Ppp1ca, Atp1b1, Grhpr, Nupr1, Marf1, Umod, Nipsnap1, Timm23, Tmbim6, Nit2, Pip5k1c, Gadd45gip1

Down-regulated or lower (324):
Oxa1l, Gdi2, Snx5, Aspa, Gadd45a, Atp6v0e2, Immt, Park7, Rhcg, Krt7, Rpl12, Stmn1, Manbal, Calb1, Thada, Hpgd, Yrdc, Vdac3, Fbh1, Tmem218, Cisd1, Lamp2, Abhd14b, Mrfap1, Wdr83os,
Kifc1, Haao, Hspe1, Ivns1abp, Txn1, Fxyd2, Acp2, Psat1, Dusp7, Scnm1, Dcn, Hbs1l, Cycs, Psma1, Atp5f1c, Osbpl9, Iah1, Acadvl, Ube2b, Khk, C18h18orf32, Eif4g2, Sptlc1, Ddc, Mal2,
Bmal1, Ndufa10l1, Tmpo, Rbpms, Gc, Atp6v1a, Tff3, Rps15, Npm1, Selenof, Atp5po, Manba, Lamp1, Sc5d, Adss2, Mrps35, Rab11a, Plbd2, Cwc27, Timm17a, Ccdc47, Casr, Cotl1, Akr1b1, Upb1,
Mrpl9, Btf3, Slc25a30, Gspt1, Clpx, Kat5, Ezr, Col4a5, Rbpms2, Slc22a2, Lsm14a, Man2c1, Stat3, Ltap1, Mrps33, Fahd1, Bckdhb, Gng13, Msmo1, Ubl4a, Fth1, Akr1a1, Sdf4, Sod2, Rpl23,
Ppa1, Eef2, Sec11a, Hsbp1, Fbxo7, PTHR1, Cnn3, Sertad1, Ggh, Spp2, Ctsl, Sec23b, Hspa5, Pttg1ip, Tprg1l, Cmbl, Cdh1, Use1, Adora3, Mrpl32, Glyatl2, Odc1, Apcs, Pyroxd2, Ethe1,
Psph, Plac8, Micos10, S100a4, Agxt2, Zfp36l1, Fos, Mrps23, Tubb4b, Gatm, Gstt3, Slc22a1, Sult1c2a, Atp6v1h, Trim2, Rab29, Aadat, Sdhb, Cltc, Cox5a, LOC302085, Igfbp3, Sypl1, Sec22b, Gclc,
Acyp1, Mrpl52, Isoc2b, Tbc1d14, Acsl3, Igsf11, Tagln2, Lad1, Mtch2, Btg2, G6pc1, Enpp1, Rtl8a, Kgd4, Nudt16l1, Acaa1b, Snw1, Cyb5a, Retsat, Hnrnpm, Arf4, Gnb1, Txnip, Slc19a1, Mrps24,
Defb1, Cul3, Kank1, Dab2ip, Guk1, Slc22a12, Nid2, Tsc22d1, LOC690109, Adprs, Ak3, Tpcn1, Fbxw5, Atp6v1c1, Ndufaf8, Pnpla2, Mgst1, Mrpl21, Alcam, Atp5mc1, Pxmp2, Timm21, Trim28, Mrpl28, Aifm1,
Tollip, Sumo3, Ndufb11, Dhrs1, Slc6a18, Bpnt1, Ythdf1, Dpp7, Hprt1, Tmem252, Tuba1b, Slc16a1, Tmem50a, Tmem147, Rps8, Calm3, Pcyt1a, Snrnp27, Sephs1, Uap1l1, Jagn1, Rab17, Tspan3, Rps11, Mrpl16,
Macrod1, Cryz, Ctsh, Abhd17c, Plau, Atp5mc3, Echdc1, Ppp2r1b, Map4k3, Slc22a18, Cela1, Calml4, Timm17b, Pgk1, Nnt, Tcp1, Cd74, Nek7, Akr7a3, Taldo1, Tmem126a, Anp32e, Lmbrd1, Rpl10a, Dpp4,
Lzts2, Epcam, Hnrnpk, Dus1l, Nrep, Fbxo9, Tnc, Rpsa, Dnpep, Sparc, Cmtr1, Echdc2, Rbbp7, Anxa1, Anpep, Coprs, Phb2, Bsg, Dpys, Zfand6, Cnppd1, Dram2, Psmc2, Ttc1, RT1-Da,
Puf60, Commd8, HIST1H4B, Atp6ap2, Phpt1, Psme2, Eef1b2, Bex3, Hdhd2, Acat1, Tceal9, Sdhd, Diaph1, Trappc1, Eif2s1, Tns1, Cpeb4, Etf1, Pgap6, Nudt7, Rbp1, Msrb1, Comt, Prph, Sf3b2,
Serf2, Dis3l, Cstb, Csrp1, Anp32a, Folr1, Rbm8a, Lactb2, Ldhd, Rnpep, H1f0, Cdipt, Ldhb, Apoo, Pkig, Atp5mc2, Ndufa5, Mrpl15, Cmpk1, Ndrg1, Pah, Swi5, Zfp469, Mat2b
